# CPD001 MCF7 24H-antimycin a-10.0

Organism: Homo sapiens
Source: Enrichr library LINCS L1000 Chem Pert
Set type: genes differentially expressed after treatment with a drug or compound
Resource: https://clue.io/

Up-regulated or higher (57):
ABCA5 ABCA6 ACTL7A ACVR1B ADA ADH5 APEH ARHGEF10 ART3 ASMTL ATP6V1D ATRAID ATXN2L AURKA CEP76 CLN8 CPD CTSB DDB1 EIF4E EPB41L1 HSPA1L IDUA IFNGR1 KAT7
KCNQ1 KHDRBS3 KNL1 KRT16 L1CAM LAMB4 LDHC MAPK14 MKKS MLNR MPZL1 MVB12B PAX4 PLCE1 PPP1CA PPP6R1 PRPF18 PRPF4 PRY SFN SIGLEC8 SLC22A17 SLC26A1 SLC27A3 SRC
TCTA TMT1A ULK2 VGLL4 ZKSCAN5 ZNF91 ZWINT

Down-regulated or lower (84):
- WASHC4 (WASH complex subunit 4)
- DTX3 (deltex E3 ubiquitin ligase 3)
- ALPK1 (alpha kinase 1)
- DBP (D-box binding PAR bZIP transcription factor)
- HBS1L (HBS1 like translational GTPase)
- AMD1 (adenosylmethionine decarboxylase 1)
- AP1S2 (adaptor related protein complex 1 subunit sigma 2)
- ADAM22 (ADAM metallopeptidase domain 22)
- PIN1 (peptidylprolyl cis/trans isomerase, NIMA-interacting 1)
- SMARCA4 (SWI/SNF related BAF chromatin remodeling complex subunit ATPase 4)
- RAI14 (retinoic acid induced 14)
- CHEK1 (checkpoint kinase 1)
- BACE2 (beta-secretase 2)
- INPP1 (inositol polyphosphate-1-phosphatase)
- CALCRL (calcitonin receptor like receptor)
- CCDC25 (coiled-coil domain containing 25)
- BABAM2 (BRISC and BRCA1 A complex member 2)
- PHKB (phosphorylase kinase regulatory subunit beta)
- NUP93 (nucleoporin 93)
- HNRNPH2 (heterogeneous nuclear ribonucleoprotein H2)
- FXYD3 (FXYD domain containing ion transport regulator 3)
- PGAP4 (post-GPI attachment to proteins GalNAc transferase 4)
- HADHB (hydroxyacyl-CoA dehydrogenase trifunctional multienzyme complex subunit beta)
- CUL4B (cullin 4B)
- AKAP7 (A-kinase anchoring protein 7)
- CDC16 (cell division cycle 16)
- GMNN (geminin DNA replication inhibitor)
- GNAS (GNAS complex locus)
- ARMH3 (armadillo like helical domain containing 3)
- ATP9A (ATPase phospholipid transporting 9A)
- FBRS (fibrosin)
- CHD3 (chromodomain helicase DNA binding protein 3)
- CXCR3 (C-X-C motif chemokine receptor 3)
- LSR (lipolysis stimulated lipoprotein receptor)
- ACAT2 (acetyl-CoA acetyltransferase 2)
- NFE2L2 (NFE2 like bZIP transcription factor 2)
- RLBP1 (retinaldehyde binding protein 1)
- DRD1 (dopamine receptor D1)
- ETS2 (ETS proto-oncogene 2, transcription factor)
- CAMK2A (calcium/calmodulin dependent protein kinase II alpha)
- DDX4 (DEAD-box helicase 4)
- CXCR1 (C-X-C motif chemokine receptor 1)
- FMO2 (flavin containing dimethylaniline monoxygenase 2)
- TIMM17B (translocase of inner mitochondrial membrane 17B)
- FBXL15 (F-box and leucine rich repeat protein 15)
- AOC4P (amine oxidase copper containing 4, pseudogene)
- PSME2 (proteasome activator subunit 2)
- ALOX5AP (arachidonate 5-lipoxygenase activating protein)
- GAPDH (glyceraldehyde-3-phosphate dehydrogenase)
- DDX19A (DEAD-box helicase 19A)
- NALF2 (NALCN channel auxiliary factor 2)
- ADSS2 (adenylosuccinate synthase 2)
- DLEC1 (DLEC1 cilia and flagella associated protein)
- HGFAC (HGF activator)
- ADAM5 (ADAM metallopeptidase domain 5 (pseudogene))
- P2RY13 (purinergic receptor P2Y13)
- ADAMTSL3 (ADAMTS like 3)
- GFI1B (growth factor independent 1B transcriptional repressor)
- DDX27 (DEAD-box helicase 27)
- MRPS16 (mitochondrial ribosomal protein S16)
- ABR (ABR activator of RhoGEF and GTPase)
- FLOT1 (flotillin 1)
- DENND3 (DENN domain containing 3)
- AHCYL2 (adenosylhomocysteinase like 2)
- TPD52L2 (TPD52 like 2)
- CAPN10 (calpain 10)
- ARHGAP33 (Rho GTPase activating protein 33)
- CTTN (cortactin)
- CACNB1 (calcium voltage-gated channel auxiliary subunit beta 1)
- DOCK6 (dedicator of cytokinesis 6)
- ANXA11 (annexin A11)
- MAPKAPK5 (MAPK activated protein kinase 5)
- CSGALNACT2 (chondroitin sulfate N-acetylgalactosaminyltransferase 2)
- GALNT3 (polypeptide N-acetylgalactosaminyltransferase 3)
- FRZB (frizzled related protein)
- RETREG2 (reticulophagy regulator family member 2)
- KHDC4 (KH domain containing 4, pre-mRNA splicing factor)
- CLCN7 (Cl-/H+ antiporter 7)
- ABCA2 (ATP binding cassette subfamily A member 2)
- MOG (myelin oligodendrocyte glycoprotein)
- ZNF586 (zinc finger protein 586)
- CDK19 (cyclin dependent kinase 19)
- ARFRP1 (ARF related protein 1)
- CISD1 (CDGSH iron sulfur domain 1)
